CPC006 THP1 6H-sb 225002-11.1
Homo sapiens, Enrichr library LINCS L1000 Chem Pert

Set type: genes differentially expressed after treatment with a drug or compound
Resource: https://clue.io/

Up-regulated or higher (124):
AASS, ABCC5, ABCF2, ABLIM1, ACAD8, ADCYAP1, ADGRE5, ADH5, ADK, ALG12, ALOX5AP, AMACR, ANKRA2, APOB, APOE, APOOL, AQP1, AQP7, ART1, ASCL1, ATF1, ATP6V0A1, ATXN10, ATXN2L, B4GALT4,
BBX, BCKDK, BCL10, BHLHE40, BICD2, CA4, CAPRIN1, CARMIL1, CCDC106, CCL17, CCND2, CD164, CDC42EP4, CDHR1, CFH, CGGBP1, CHMP1B, CLDN7, CLN8, CNOT6, CNPY4, COLGALT2, COX7C, CPA2, CTNNAL1,
DDB1, DDX31, DHRS7, DICER1, DLEC1, DPM2, EAF2, EBLN2, EHD1, EI24, ELP3, EMC7, EPHA3, ERAP1, ERLIN1, FN1, GLUL, GNAI3, GPATCH3, GPER1, GYS1, H2BC8, HDAC6, HDGFL3, HNRNPH3,
HTR5A, IL16, IL5RA, INSL6, ITGB3, ITM2B, JAK3, KANSL2, KAT7, KAT8, KDELR2, KIAA0319, KIF18B, LDOC1, MTF2, MYO10, NAP1L1, NFATC3, NOSIP, NPHS1, NPHS2, NR2F6, NRG1, NSUN7, NTRK2,
ODR4, OR2B2, PHKG2, PKLR, PLPBP, PMM2, PMPCA, PNLIPRP2, PRPF18, PRR5, PRY, RAD50, RARB, RNH1, SLC25A13, SNHG20, ST3GAL6, SUB1, SYK, TAFAZZIN, TESK1, TP53, UBE2J1, WASHC4

Down-regulated or lower (82):
ABHD2, ACOT7, ADCK2, AMACR, ARF1, ASB4, ATRX, B4GALT4, BAHD1, BTG4, C14orf93, C6orf62, CALM3, CAPN2, CAPNS1, CAST, CCL18, CCPG1, CDK16, CEP135, CFLAR, CNTRL, COASY, COBLL1, CPEB1,
CRISP3, CRTAP, CYP1A1, DCTN5, DKC1, DPP6, EFCAB14, ELAVL4, EPHX2, F2R, FGA, FLNB, FOLR1, FOXO1, FRMD4B, FRZB, GABBR2, GABPB1, GABRE, GAD1, GART, GCNT3, GOLGB1, GRAMD4, HADHB,
HCG4B, HMGCS1, IER3, IL1R1, LHCGR, LPGAT1, MICALL1, MRPL19, NIPSNAP2, NOTCH1, OPLAH, PAICS, PAIP1, PPIL2, PRKACA, PSMG1, QTGAL, RPL39L, SHLD2, SINHCAF, SLITRK2, SMARCC1, SMNDC1, SPEN, ST6GAL1,
TIMM9, TMEM242, TNIP1, URI1, ZMYM2, ZNF821, ZNF862
